Organism: Mus musculus
Source: Enrichr library RummaGEO DrugPerturbations 2025
Set type: genes differentially expressed after treatment with a drug or compound
Resource: https://rummageo.com/

Up-regulated or higher (1043):
Pcnx3, Bst1, Wipf2, Plekha2, Bicra, Kmt2a, Alg2, Ttn, Cish, Gprasp1, Rasl12, Gapdh, Lhcgr, Pitpnc1, Cys1, Rab6b, Fgf1, Nbea, Pfkp, Ndrg1, Lama1, Cmip, Ucp2, Itpr1, Cyp4b1,
Spry1, Tinag, Pkia, Efcab14, Arhgap21, Sh3tc2, Aqp1, Eif4g3, Narf, Cyp19a1, Traf6, Grk4, Aggf1, Map3k9, Leng8, Ripor2, Cramp1, Dbndd1, Hipk2, Slc1a2, Tfpi, Nipal2, Fut9, Gjb1, Shroom4,
Trabd2b, Sytl2, Igsf5, Tmcc1, Ppp2r5e, Nampt, Pygl, Prob1, Zbtb38, Lox, Ncald, Sesn3, Plcxd3, Capn5, Runx1, Greb1l, Farp1, Fmo2, Ccdc141, Zfp697, Bmp6, Zkscan1, Ehf, Ugdh, Cdip1,
Gstt1, Arsb, Usp20, Pitpnm3, Psd4, Sptbn2, Epm2a, Arhgef16, Ppip5k1, Msi2, Clmn, Cdh2, Shroom2, Samd12, Bicc1, P4ha2, Lif, Lifr, Slc4a11, Foxc1, Slc2a3, Sdk1, Pgam1, Rfx7, Pgd, Eps8l2,
Ca9, Frem2, Mxi1, Ush1c, Smtnl2, Vps13d, Atp7b, Adcyap1r1, Card10, Zbtb20, Kif21a, Egr1, Crim1, Trp53inp2, Kcnma1, Lmbrd2, Atp11a, Asxl2, Sema6a, Vamp2, Lrrn1, Foxo3, Pik3r1, Epor, Lepr,
Hyal1, Bcl9l, Tet2, Slc22a15, Septin4, Sox9, Serpine2, Dop1b, B4galnt2, Zdhhc9, Vps13c, Slc60a1, Lama5, Minar2, Acox1, Fos, Arrdc3, Hoga1, Cpd, Mfsd6, Fosl2, Ppp4r4, Clcn3, Slc4a4, Ccdc148,
Cspp1, Il5ra, Bnip3l, Chd5, Serpina10, Arnt2, Dusp8, Npepps, Kcnb1, Acer2, Cacna1g, Usp53, Pyroxd2, Cd55, Elmo3, Klhl14, Abcc3, Cdh4, Mtmr7, Cpeb3, Hoxa3, Pfkfb3, Slc6a6, Ankrd37, Atxn2l,
Ypel2, Mtcl3, Prex2, Arg2, Mapk13, Flrt1, Adamtsl1, Ephx2, Rapgef3, Bbs1, Spns2, Arhgef37, Aldoc, Mrs2, Adm, Celsr1, Rfx3, Tenm4, Dleu7, Kmt2d, Hilpda, Adgrl4, Plxna3, Egln1, Sec24b,
Dag1, Il17rb, Tnrc6b, Aak1, Trim7, Tspan33, Spp1, Srgap3, Mef2d, Slc5a7, Dnajb14, Ppp1r3c, Kcnj15, Zbtb8b, Marf1, Gprc5c, Tgfbrap1, St8sia2, Serpine1, Rap1gap, Zfp608, Fam193a, Pcdh1, Ids, Mcc,
Dst, Csnk1g1, Nlgn2, Rnf24, Nr3c2, Tmem72, Zfp462, Ca12, Papln, Plcd4, Fam161b, Hr, Rhobtb1, Tpi1, Parp4, Rab3ip, Arhgef4, Ppp1r9a, Rnf38, Nfat5, Atp9a, Abca2, Cpeb2, Aldh1l1, Fgf11,
Cpox, Eaf1, Pxdc1, Sik2, Hectd4, Ier3, Phc3, Stxbp6, Mthfd1l, Pak3, Polr2a, Eif4ebp2, Rnf150, Tshz2, Fndc3a, Adm2, Ghrl, Stc2, Wasl, Ccn2, Cp, Phactr4, Slc2a1, Fmn1, Frmd4b,
Klhdc7a, Erbb4, Sbk1, Ogt, Megf6, Mapt, Slc37a4, Igfbp5, Med12l, Syt2, Dnm3, Fyco1, St8sia1, Armh4, Zdhhc15, Ctxnd1, Creb5, Slc6a4, Adamts1, Adamts5, Setd4, Cldn2, Ralgapa2, Atxn2, Rprd2, Fchsd2,
Aldh5a1, Prpf40b, Arhgef9, Zxdc, Ccdc30, Adgrb2, Pum1, Thrb, Cib2, Ppp1r26, Lratd2, Dzank1, Prkdc, Col4a6, Ldlrap1, Fcho2, Cep85, Ralgps1, D630045J12Rik, Prr14l, Ackr3, Ripor1, Rbl2, Setbp1, Jmy,
Lpin1, Tab3, Als2cl, Lrp2, Runx2, Sema5a, Ptchd4, Zfp185, Pdk1, Rnf145, Lats2, Mtmr10, Ltbp3, Jun, Mgat4a, Ablim1, Kcp, Agl, Galc, Slc23a2, Ston2, Fosb, Ezh1, Chmp4c, Creb3l2,
Dhdh, Igsf9b, Kdm4b, Cubn, Setd7, Bcl2, Kif5a, Efna5, Itgb6, Pklr, Col12a1, Clcf1, Susd6, Dixdc1, Herc3, Tph1, Adgra1, Ulk1, Ube2o, Txnrd1, Katnip, Cpm, Rarres2, Vrk1, Tns1,
Phactr2, Zfp704, Arc, Gxylt2, Ntrk3, Ppp1r3b, Fbxo11, Ank3, Brwd1, Helz, Slc35f3, KIAA1217, Cux1, Atp1b1, Crybg1, Smarca2, Slc16a3, Mip, Chka, Pou2f1, Scin, Prkca, Ski, Apln, Aldoa,
Pdxp, Fhad1, Gsk3b, Glis2, Tmem82, Nuak2, Nsd1, Mgat5, Tnks, pc, Hook1, Wwc1, ZNF23, Cyb561, Hexd, Trpm6, Ap1s3, Bend5, Mttp, Gbe1, Svop, Tbc1d4, Lrp5, Kcnc2, Pdgfd,
Bltp1, Wnk3, Nrg1, Ptpn13, Tsc22d1, Cdcp1, Ldha, Itgb4, Pgk1, P3h2, Agbl5, Slc22a4, Arhgap26, Asrgl1, Zfp827, Shtn1, Jag1, Klhl1, Arhgap17, Dcdc2a, Mtnr1b, Sall1, Myo18a, Ppp1r3e, Cbs,
Satb2, Slit3, Tmem176a, Matcap2, Fermt1, Jakmip3, ZNF169, Cul9, Sema4g, Maff, Pou6f1, Gclc, Zfp654, Vegfa, Gys1, Pkm, Dll4, Gcnt2, Cftr, Ash1l, Fem1c, Map3k21, Rcor2, Nlrp10, Rbpms,
Osgin1, Nrp1, Cfap54, Usp34, Ddr1, Galnt3, Lsr, Ddit4, Hipk3, Greb1, Kcnk1, Fst, Pcnx1, Trim2, Psd3, Pgm1, Akr1e1, Map2k1, Pfkl, Clybl, Cic, Shank2, Tmem245, Mpg, Ereg,
Tcp11l1, Tns3, Pax8, Mfap3l, Thada, Gpm6a, Slc22a5, Cep350, Plekhh1, Tbl2, Tanc2, Prkaa2, Dlec1, Kctd1, Fam162a, Rere, Plxna2, Tfcp2, Tmem35a, Tmem131, Tmem178, Ubqln2, Zbtb44, Ggt6, Ptch1,
Slc16a11, Lrba, Sos1, Plxdc2, Kbtbd11, Bsg, Slc7a3, Rbm47, Nfia, F2rl1, Jakmip2, Ccn1, Nr1h4, Misp, Arvcf, Kif21b, Spint1, Cited2, Fndc3b, Dusp16, Mgarp, Epn3, Aplp1, Peak1, Plekhm3,
Nr2c2, Gramd1b, Hk2, Npr2, Tfdp2, Rcan2, Pdzk1ip1, Gpt2, Sort1, Kcnab2, Notch3, Sowahb, Spen, Unc13a, Cyp24a1, Cpq, Ubr2, Ephx1, Icam1, Cnksr3, C2cd3, Eid3, Clcn5, Rtl5, Slc25a23,
Zc3h6, Ptpn14, Vamp1, Dync2h1, Fgd4, Bicd1, Ssh3, Fzd4, Tnfaip3, Acss2, Upk1b, Hoxb6, Fhod3, Rev3l, Ccdc136, Btbd9, Trps1, Slc67a2, Sim1, Lrrtm2, Masp1, Arhgef28, Srrm2, Gatad2b, Usp54,
Rbm33, Alkbh5, Nr4a1, Gpr4, Gpr35, Myo6, Cyp26b1, Cds2, Megf8, Clic5, Pls1, Frs2, Stambp, Mapre3, Slc25a34, Epb41l5, Wdfy3, Cfi, Arid1b, Kif5c, Tsc22d2, Cd34, Slc6a18, Ncoa6, Ldhd,
Mtss1, Clu, Mlxip, Btg2, Fus, Mecp2, Txnrd3, ZNF660, Atf3, Sgcd, Myrf, Rnf152, Nf1, Ampd3, Tbcel, Klf7, Rnf217, Klhl3, Hlcs, Atg9b, Zmiz1, Megf9, Rnf43, Flywch1, Map3k1,
Arid1a, Myo5b, Epb41, Zdhhc21, Wdr72, Sema3c, Ptpn21, Ikzf4, Lhx9, Slc34a2, Egln3, Dhx9, Efs, Atf7ip, Sema4d, Entrep2, Pgpep1, Plxnb1, Med13, Parm1, Mturn, Per3, Miga1, Dmxl2, Nfkbiz,
As3mt, Mycbpap, Socs4, Proser2, Ddx6, Jund, Plekha7, Hgfac, Ggt1, Emsy, Nrbp2, Pnrc1, Ino80d, Asxl1, Sec24a, Cyp2u1, Llgl2, ADH1C, Igip, Thsd7a, Huwe1, Ncoa2, Aox1, Ppp1r15a, Ubn2,
Gsdme, Usp11, Hipk1, Il17rd, Cdkl5, Deptor, Sipa1l1, Plppr3, Arfgef1, Rasgrf2, Dnajc22, Chd9, Lyst, Lum, Rreb1, Pdcd6ip, Cth, Thbs1, ZNF292, Abra, Folr1, Gria3, Mdm2, Cfap69, Serpina6,
Slc35d1, Baz2a, Atp11b, Tmem100, Csmd1, Lrrtm1, R3hdm1, Arhgef26, Rab36, Tom1l2, Ptprj, Fam167a, Zbtb4, P4ha1, Cbl, Srgap1, Psapl1, Dnhd1, Abhd18, Kdm2a, Camsap3, Acad11, Sash1, Bbx, Chdh,
Pou3f3, Tmem260, Slc12a7, Glis3, Tinagl1, Pogz, Kcnc3, Smad6, Atf7, Me3, Mrtfb, Nsun3, Coxfa4l2, Fmo4, Slc22a23, Adgrg1, Celsr2, Rhbdd2, Sox6, Edn1, Unc13b, Slc7a11, Cpeb4, Camk2n1, Syn3,
Abcc4, Chd6, Adamts9, Cobl, Cobll1, Dnai4, Insyn2a, Rgs11, Apela, Lrp1b, Dapk1, Ddi1, Klhdc8a, Cldn11, Cyfip2, Nebl, Prelid2, Dusp1, 2900026A02Rik, Mboat2, Mif, Arhgap27, Tmem170b, Amotl2, Pkhd1,
Itpk1, Hfe, Prr15, Dusp6, Ankrd33b, Tcf7l2, Dennd1a, Kcnk5, Adgrg2, Col4a3, Zmat3, Hivep1, Prss35, Hsd17b2, D5Ertd579e, Ccdc82, Foxo1, Rdh10, Kmt2c, Dvl3, St14, Recql5, Col10a1, Or4p4, Wnk1,
Nopchap1, Slc22a17, Bmpr2, Iqsec1, Ankzf1, Ankrd44, Setd5, Tfcp2l1, Bcam, Higd1a, Col4a5, Fbxl17, Rora, Nek1, Dcun1d4, Fam168a, Enpp5, Syngap1, Cdh3, Sdc4, Pdk4, Dock4, Zswim6, Sema3f, Smad7,
Arrb1, Ephb6, Hmgcll1, KIAA1958, Arid2, Nup210, Cda, Atg16l2, Arhgef5, Pdpr, Ccser1, Irf6, Sgms2, Kmt2e, Syt14, Bace2, Gclm, Nsd3, H6pd, Hmox1, Nfib, Vcpip1, Sec16a, Bcl2l11, Atp2b4,
R3hdm2, Amt, Fabp4, Plcxd1, Chac1, Kcnj16, Ca2, Dpp6, Pigq, Fam117b, Slc16a2, Entpd5, Stim1, Abat, Samd4b, Rorc, Cpn1, Bcas3, Gsr, Tmem59l, Itgb8, Crisp1, Ripk4, Afdn, Mims1,
Gdf15, Plod2, Srxn1, Per2, Hoxb5, Klhdc10, Snx29, Oplah, Sltm, Ppp2r2a, Cd24a, Synrg, Agap1, Il17re, Pm20d1, Hpn, Ca11, Snph, Tbl1xr1, Lrp8, Adgrv1, Serping1, Krt8, Slco2a1, Cyld,
Ubxn10, Chic1, Clstn2, Abcc2, Kat6a, Zbtb37, Mbp, Jak3, Mtcl1, Veph1, Muc15, Gpc6, Perp, Sema6b, Me1, Tle2, Gnai1, Pla2r1, Ppp1r3g, Ric3, Plcxd2, Sorbs2, Junb, Ndrg2, Gtf2i,
Tlr5, Nav2, Fosl1, Dpy19l3, Lcor, Epha2, C1qtnf7, Itga1, Eya2, Ccnk, Intu, Glt1d1, Pik3cb, Trib1, Zfp618, Zhx3, Ylpm1, Tmem252, Tbc1d9, Rb1, Kcnn2, Bnip3, Cldn3, Crebbp, Arfgef3,
Stard10, Sesn2, L1cam, Nabp1, Adgrg6, Ulk3, Hdac4, Tmem8b, Muc2, Zc2hc1a, Zswim5, Irf2bpl, Atxn7l1, Osbpl3, Zfp36l1, B3galt5, Steap2, Ier2, Tfec, Tubb4a, Srd5a1, Thnsl2, Retreg1, Grik5, Ep300,
Asah2, Dlc1, Ddo, Pnpla6, Col4a4, Mbd5, Fam120c, Stc1, Tead1, Spon1, Sema3e, Crebl2, Ehd4, Ppp2r5b, Ildr2, Lrrc75b, Acss3, Elovl7, Ero1a, Rims2, Kif12, Rcor1, Zfhx4, Grhpr, Ak4,
Vps13b, Cfap100, Adamtsl4, Tbc1d32, Usf3, Fat1, Omg, Strbp, Tbc1d14, Nol4l, Zfp106, Vldlr, Fbxl20, Susd1, G6pdx, Igf1r

Down-regulated or lower (1548):
Aacs, Aars1, Aatf, Abca1, Abce1, Abcf1, Abcg1, Abhd4, Abhd5, Abi1, Abracl, Abtb2, Acaa2, Acap2, Acot7, Acot9, Acsbg1, Acta2, Actb, Actg1, Actg2, Actr1a, Actr1b, Actr3, Adam12,
Adam19, Adam9, Adamdec1, Adamts12, Adamts2, Adamts6, Adcy7, Adgra2, Adgre1, Adgre5, Adgrl3, Adk, Adsl, Aga, Agps, Ahcy, Ahnak, Ahsa1, Aida, Aimp1, Aimp2, Ak2, Ak3, Akr1a1, Akt1,
Akt1s1, Akt2, Alcam, Aldh16a1, Aldh1a3, Alyref, Amotl1, Anapc1, Anapc5, Angpt4, Angptl2, Ank, Ankrd28, Anln, Antxr1, Anxa1, Anxa5, Anxa6, Ap1s1, Ap2a2, Ap2m1, Ap2s1, Ap3b1, Ap3d1, Ap3s1,
Apex1, Apoe, Aprt, Arcn1, Arf1, Arf5, Arhgap1, Arhgap11a, Arhgap10, Arhgef25, Arid4a, Arl1, Arl6ip1, Arl6ip4, Arl8b, Armc6, Armcx1, Armcx2, Armcx3, Arpc1b, Arpc4, Arpc5, Arpp19, Asah1, Asb2,
Asdurf, Asns, Aspm, Aspn, Ass1, Atad2, Ate1, Atg3, Atic, Atp1b3, Atp2b1, Atp5f1b, Atp5f1c, Atp5if1, Atp5mc2, Atp5mc3, Atp5mj, Atp5mk, Atp5pb, Atp5pd, Atp5po, Atp6ap1, Atp6ap2, Atp6v0b, Atp6v0d1,
Atp6v0d2, Atp6v1b2, Atp6v1e1, Atp6v1g1, Atp6v1h, Atp8b1, Atp8b2, Atxn7l3b, Aurka, Axl, B2m, B3galnt1, B3glct, B3gnt5, B4galt2, B4galt5, Bag1, Bak1, Bcap31, Bccip, Bclaf1, Bex3, Birc5, Bmper, Bmpr1a,
Bms1, Bnip2, Bop1, Brd7, Brinp1, Brk1, Bst2, Btf3, Bub1, Bub1b, Bub3, Bud31, Bysl, Bzw1, Bzw2, C1d, C1qa, C1qb, C1qc, C1qtnf12, C1qtnf5, C1qtnf6, Ca13, Cacna1c, Cacybp,
Cald1, Calm1, Calm2, Calm3, Calr, Calu, Camk2d, Canx, Cap2, Capg, Capn1, Capn2, Capn6, Caprin1, Capza1, Capza2, Casp3, Casp8ap2, Cast, Cavin1, Cavin2, Cavin3, Cbfb, Cbx1, Cbx3,
Ccar1, Ccdc102a, Ccdc124, Ccl2, Ccn4, Ccna2, Ccnb1, Ccnb2, Ccne1, Ccne2, Ccnf, Ccnyl1, Ccr1, Cct2, Cct3, Cct4, Cct5, Cct6a, Cct7, Cct8, Ccz1, Cd248, Cd63, Cd68, Cd93,
Cdc123, Cdc20, Cdc23, Cdc25c, Cdc26, Cdc42, Cdc42ep3, Cdc42ep4, Cdc45, Cdc5l, Cdc6, Cdca2, Cdca3, Cdca4, Cdca7, Cdca8, Cdh10, Cdh11, Cdk1, Cdk2, Cdk4, Cdkn2c, Cdo1, Cdr2, Cdr2l,
Cdv3, Celf1, Cemip2, Cenpa, Cenpe, Cenpf, Cenpi, Cep55, Cetn3, Cfdp1, Cfl1, Cfl2, Chaf1a, Chaf1b, Chchd3, Chfr, Chml, Chmp3, Chmp4b, Chp1, Chpf, Chst11, Chsy1, Chtop, Ciapin1,
Cinp, Cip2a, Ckap2, Ckap2l, Ckap4, Ckap5, Cks1b, Cks2, Clec7a, Clmp, Clns1a, Clspn, Clta, Cmpk1, Cmtm7, Cnbp, Cnih1, Cnn1, Cnn2, Cnn3, Cnot12, Cnot9, Col11a1, Col15a1, Col1a2,
Col3a1, Col4a1, Col5a2, Col5a3, Col6a1, Col6a3, Col8a1, Colgalt1, Copa, Copb1, Copb2, Copg1, Cops4, Cops5, Coq7, Coro1b, Coro1c, Cotl1, Cox5a, Cox5b, Cox6b1, Cox7a2l, Cox7b, Cox7c, Coxfa4,
Cpsf2, Cpxm1, Crcp, Creld2, Crip1, Crispld2, Crybg3, Cs, Csde1, Cse1l, Csgalnact1, Cspg4, Csrp1, Csrp2, Ctbp1, Cthrc1, Ctnnb1, Ctsa, Ctsb, Ctsc, Ctsk, Ctss, Cttn, Cwc15, Cxcl12,
Cyb5r1, Cyb5r3, Cyba, Cyfip1, Cygb, Cyp51, Cyth3, Dazap1, Dbf4, Dbn1, Dcbld2, Dctn2, Dctn6, Dctpp1, Ddah2, Ddb1, Ddost, Ddr2, Ddx1, Ddx39a, Ddx46, Ddx54, Dek, Denr, Depdc1a,
Dhx15, Diaph3, Dkc1, Dkk2, Dlgap5, Dlst, Dmd, Dnaja1, Dnaja2, Dnajb11, Dnajb6, Dnajc2, Dnajc8, Dnm2, Dnmt1, Dnpep, Dnttip2, Dohh, Dph3, Dpp3, Dpp7, Dpy19l1, Dpysl3, Dse, Dstn,
Dtl, Dtx4, Dusp4, Dusp9, Dut, Dvl2, Dync1i2, Dync1li1, Dynll1, Ebna1bp2, Ect2, Edil3, Eea1, Eef1a1, Eef1b2, Eef1d, Eef1g, Eef2, Egr2, Ehbp1l1, Ehd2, Ei24, Eif2s1, Eif2s2, EIF2S3,
Eif3a, Eif3d, Eif3e, Eif3g, Eif3h, Eif3k, Eif3m, Eif4a1, Eif4b, Eif4e2, Eif4g1, Eif4h, Eif5a, Elf2, Elob, Eloc, Elovl1, Elp5, Emd, Eml1, Eml4, Emp1, Emp3, Endod1, Enoph1,
Enpp1, Ensa, Eny2, Eogt, Nbl1, Epb41l2, Epb41l3, Eprs1, Erap1, Ercc1, Ercc6l, Erp29, Esf1, Esm1, Espl1, Esyt1, Esyt2, Etv4, Eva1b, Ewsr1, Exo1, Exosc10, Fabp3, Fabp5, Fam111a,
Fam114a1, Fam168b, Fam20c, Fam3c, Fanci, Fap, Farsb, Fau, Fbh1, Fbln2, Fbn1, Fbxo5, Fbxw8, Fcer1g, Fcf1, Fdps, Fdx2, Fermt2, Fez2, fh, Fhl1, Fibin, Fignl1, Filip1l, Fkbp10,
Fkbp11, Fkbp14, Fkbp9, Flcn, Flii, Flna, Flnb, Flrt2, Fmr1, Foxn2, Foxs1, Frg1, Fscn1, Fstl1, Ftsj3, Fubp3, Fxr1, Fxr2, Fxyd5, Fzd2, G3bp1, Gabarap, Gabpa, Galnt1, Galnt18,
Galnt2, Galnt4, Garre1, Gars1, Gart, Gask1b, Gatad1, Gba1, Gbx2, Gcsh, Gfpt2, Gfra1, Gga2, Gipc1, Gja1, Gjd3, Gla, Glipr1, Glipr2, Glp1r, Glrx3, Gmnn, Gmppb, Gnai2, Gnai3,
Gnb4, Gng10, Gng12, Gng2, Gng5, Gnl3, Gnpda1, Gns, Golim4, Golt1b, Gorasp2, Gpat4, Gpc1, Gpd1l, Gpnmb, Gpr153, Gpr176, Gps1, Gpsm2, Gpx7, Gpx8, Grb10, Grem1, Grem2, Grhl3,
Gria4, Grk2, Grk6, Gsto1, Gtf2a2, Gtf2f1, Gtf2h1, Gtf3a, Gtpbp4, Gucy1a1, Gucy1b1, Gyg1, H13, H1f1, H1f4, H1f5, H2ac4, H2ax, H2az1, H3-3A, H3c1, H3c13, Hacd1, Hars1, Has2,
Hat1, Havcr2, Hdac2, Hdgf, Hdlbp, Heatr1, Heatr3, Heatr5a, Hells, Hexa, Hexb, Hhipl1, Hic1, Hif1a, Hmga1, Hmga2, Hmgb1, Hmgb2, Hmgcr, Hmgcs1, Hmgn1, Hmgn2, Hmmr, Hnrnpa0, Hnrnpa1,
Hnrnpdl, Hnrnpf, Hnrnph1, Hnrnph2, Hnrnpk, Hnrnpl, Hnrnpll, Hnrnpm, Hnrnpr, Hras, Hs2st1, Hs6st2, Hsd17b12, Hsp90b1, Hspa14, Hspa4, Hspa5, Hspa8, Hspa9, Hspd1, Hspe1, Htatsf1, Htr2a, Htra1, Hycc1,
Iars2, Idh1, Idh2, Idh3b, Ift20, Igf1, Igf2bp3, Igf2r, Igfbp3, Igfbp6, Ikbip, Il1rl1, Il1rl2, Il4ra, Ilf3, Ilk, Immt, Impact, Impdh2, Inhbb, Inpp5a, Ints11, Ints13, Ipo5, Ipo7,
Ipo9, Iqgap1, Iqgap3, Irak2, Irf1, Isyna1, Itga5, Itga9, Itgam, Itgb1, Itgb1bp1, Itgb2, Itgbl1, Itih2, Itprip, Itpripl2, Jade1, Jdp2, Jph1, Jph2, Jpt1, Jpt2, Kalrn, Kars1, Kctd10,
Kctd20, Kctd3, Kctd5, Kdelr1, Kdelr2, Kdelr3, Khdrbs3, Kif11, Kif14, Kif15, Kif18b, Kif20a, Mpp1, Kif20b, Kif22, Kif23, Kif2c, KIF4A, Kif5b, Klc1, Klhdc2, Klhl13, Klhl22, Klhl23, Knl1, Knstrn,
Kntc1, Kpna2, Kpnb1, Lamc1, Lamp1, Lamp2, Lamtor1, Lamtor3, Lap3, Laptm4a, Laptm5, Larp4, Larp4b, Larp7, Lbh, Lbr, Ldb3, Leprot, Lgals1, Lgals3, Lgmn, Lhfpl2, Lima1, Limd2, Limk2,
Lims1, Lin9, Lipa, Lipg, Lix1l, Lman1, Lmcd1, Lmna, Lmnb1, Lmod1, Loxl3, Loxl4, Lpl, Lrfn4, Lrig1, Lrpprc, Lrrc59, Lrrfip1, Lsm11, Lsm2, Lsm4, Lsm7, Lsp1, Lta4h, Ltbp1,
Ltbr, Luc7l3, Ly75, Fez1, Lzts2, M6pr, Macroh2a1, Mad2l1, Maged1, Maged2, Magt1, Mak16, Man2a1, Manf, Maoa, Map1lc3b, Map4k4, Map4k5, Mapkapk2, Marcksl1, Marco, Mastl, Mbnl1, Mcam, Mcf2l,
Mcm10, Mcm2, Mcm3, Mcm4, Mcm5, Mcm6, Med10, Med6, Melk, Metap2, Metrnl, Mfap5, Mfsd1, Mgll, Mical1, Mis12, Mki67, Mlf2, Mlkl, Mmadhc, Mmd, Mmp12, Mmp14, Mmp17, Mmp2,
MMP23B, Mob1a, Mob3a, Morc3, Morf4l2, Mpdz, Mphosph8, Mpnd, Mrpl30, Mrpl52, Mrpl57, Mrps15, Mrps18b, Mrps22, Mrto4, Msr1, Msrb1, Msrb3, Mta2, Mtch1, Psap, Mtch2, Mthfd1, Mtmr14, Mtmr2, Mtmr6,
Mtrex, Mtx2, Mxra8, Myadm, Mycl, Mydgf, Myef2, Myh11, Myh9, Myl6, Myl9, Myo1b, Myo1c, Myo1e, Naa20, Naa50, Naalad2, Naca, Nadk, Nans, Nap1l1, Nap1l4, Napa, Nars1, Nasp, Ncapg,
Ncapg2, Ncaph, Nckap1l, Ndel1, Drg1, Ndrg4, Ndufa10, Ndufa7, Ndufaf2, Ndufb4, Ndufs2, Nedd4, Nedd8, Nefl, Nek2, Neurl1b, Nexn, Nfkbia, Ngdn, Nhp2, Niban2, Nln, Nmt1, Nmt2, Noc2l,
Nol7, Nolc1, Nop2, Nop53, Nop56, Nop58, Npc2, Npm1, Npr3, Nptn, Nptx2, Nqo2, Nras, Nrep, Nsa2, Nsg1, Nsmce4a, Nsrp1, Nt5c3b, Nt5dc2, Ntan1, Nucb2, Nudc, Nudcd2, Nudt3,
Nuf2, Nup107, Nup205, Nup62, Nup85, Nup88, Nup93, Nusap1, Nxn, Oaf, Oaz1, Ogfr, Ogn, Olfml2b, Olr1, Orc6, Ostn, Otub1, Oxct1, P3h1, P3h4, P4hb, Pabpc4, Paf1, Pafah1b2,
Pak1ip1, Pappa, Parp1, Parp12, Parp3, Pbdc1, Pbk, Pcbp4, Pcdh10, Pcdh18, Pclaf, Pcnp, Pcolce, Pcolce2, Pcyt1a, Pdap1, Pdcd5, Pdcl3, Pde1a, Pdgfa, Pdgfrb, Pdgfrl, Pdha1, Pdia4, Pdia5,
Pdia6, Pdlim1, Pdlim2, Pdlim5, Pdrg1, Pdxdc1, Pdzrn3, Pes1, Pfdn1, Pfdn4, Pfdn6, Pfn1, Phb2, Phf5a, Phgdh, Phldb1, Piezo2, Pih1d1, Pimreg, Pin1, Pin4, Pip4k2a, Pitpna, Pitrm1, Pla2g4a,
Plaa, Plaur, Pld3, Plekho1, Plin3, Plk1, Plk4, Plp2, Plpp1, Plrg1, Pls3, Pmaip1, Pnn, Pofut2, Pola1, Pold1, Pole, Polr2f, Polr3d, Pomgnt1, Postn, Ppa1, Ppfibp1, Ppfibp2, Ppia,
Ppib, Ppic, Ppid, Ppm1f, Ppm1g, Ppp1ca, Ppp1r11, Ppp1r12a, Ppp2r5c, Ppp2r5d, Ppp3ca, Prc1, Prcp, Prdx3, Prdx4, Prelid3b, Prep, Prkg2, Prmt3, Prpf38b, Prpf40a, Prpf6, Prss23, Cap1, Psat1,
Psip1, Psma1, Psma2, Psma4, Psma5, Psma7, Psmb1, Psmb10, Psmb2, Psmb7, Psmc1, Psmc3, Psmd1, Psmd10, Psmd13, Psmd14, Psmd4, Psmd8, Psme1, Ptges3, Ptgis, Ptgr1, Ptma, Ptp4a2, Ptpn11,
Puf60, Pum3, Pus7, Pusl1, Pxdn, Pygb, Qars1, Qpct, Qsox1, Qtrt1, R3hcc1, Rab10, Rab15, Rab1b, Rab2a, Rab31, Rab34, Rab3gap2, Rab9, Rabggtb, Racgap1, Rack1, Rad23b, Rad50, Rad51ap1,
Rae1, Rai14, Rala, Ralb, Raly, Ranbp1, Ranbp3, Rangap1, Rap1a, Rap1b, Rars1, Rasa1, Rasa3, Rassf1, Rbbp7, Rbm17, Rbm45, Rbms3, Rbmx2, Rbp1, Rcn1, Rcc1, Rcc2, Rcn3, Rdx,
Renbp, Rexo2, Rgl1, Rgs10, Rheb, Rhoa, Rhobtb3, Rhoj, Rlim, Rnase4, Rnf19b, Rnf20, Rnh1, Rnps1, Ror2, Rpa1, Rpl10, Rpl10a, Rpl13, Rpl13a, Rpl14, Rpl15, Rpl17, Rpl18, Rpl18a,
Rpl19, Rpl21, Rpl22, Rpl22l1, Rpl23, Rpl23a, Rpl24, Rpl26, Rpl27, Rpl27a, Rpl28, Rpl29, Rpl3, Rpl30, Rpl31, Rpl32, Rpl34, Rpl35a, Rpl36a, Rpl36al, Rpl37a, Rpl38, Rpl4, Rpl41, Rpl6, Rpl7,
Rpl7a, Rpl8, Rplp0, Rplp1, Rpn2, Rps11, Rps13, Rps14, Rps15, Rps17, Rps18, Rps19, Rps2, Rps20, Rps23, Rps24, Rps25, Rps26, Rps27a, Rps28, Rps29, Rps3, Rps3a1, Rps4x, Rps5,
Rps6, Rps6ka2, Rps7, Rps8, Rps9, Rpsa, Rrm1, Rrm2, Rrp12, Rrp15, Rrp8, Rrp9, Rsl1d1, Rsl24d1, Rsu1, Rtca, Rtl1, Rtn4, Ruvbl1, Rwdd1, Rxylt1, Ryk, S100a10, S1pr1, S1pr2,
Sack1d, Sae1, Samd5, Sar1a, Sars1, Sc5d, Cd36, Scarb2, Scpep1, Scrn1, Scyl1, Sdc1, Sdc2, Sdcbp, Sdf2, Sdhb, Sec13, Sec23a, Sec24d, Sec31a, Sec61a1, Selenof, Selenoh, Selenom, Selenop,
Selenos, Selenow, Senp5, Septin2, Septin6, Septin7, Septin9, Serbp1, Serf2, Serinc1, Serp1, Serpinf1, Serpinh1, Set, Sf3a3, Sf3b2, Sfr1, Sgce, Sgo1, SGO2, Sh3bgr, Sh3bgrl, Sh3gl1, Sh3kbp1, Shc1,
Shcbp1, Shisa5, Sin3b, Ska2, Skp2, Slbp, Slc18a1, Slc1a5, Slc25a3, Slc25a5, Slc26a1, Slc29a1, Slc35b1, Slc35b2, Slc38a10, Slc38a4, Slc39a7, Slc43a3, Slc66a2, Slc7a2, Slc8a1, Slit2, Slk, Smarce1, Smc1a,
Smc2, Smc3, Smc4, Smc6, Smg5, Smim15, Smim30, Smoc2, Smyd2, Snrnp40, Snrpb, Snrpc, Snrpd1, Snrpd2, Snrpe, Snrpg, Snu13, Snw1, Snx12, Snx2, Snx24, Snx4, Snx5, Snx7, Snx8,
Snx9, Soat1, Sparc, Spc25, Spcs2, Spdl1, Specc1, Spns1, Sptan1, Sptssa, Sqstm1, Srf, Srm, Srp19, Srp72, Srrt, Srsf1, Srsf3, Srsf6, Ssr1, Ssr2, Ssr3, Ssr4, St13, Stac,
Stard13, Stbd1, Sting1, Stk17b, Stmn1, Stmn4, Stoml2, Strap, Stt3a, Stub1, Stx2, Sucla2, Sugt1, Sulf1, Sumo2, Sumo3, Surf2, Svbp, Syncrip, Szrd1, Tacc1, Tacc3, Taf1d, Taf5l, Tagln,
Tagln2, Tardbp, Tars1, Tatdn2, Tbc1d1, Tbc1d20, Tbca, Tbcd, Tbrg1, Tbx18, Tcea1, Tceal8, Tcirg1, Tcp1, Tdg, Tes, Tfdp1, Tfg, Tfpi2, Tgfb2, Tgfb3, Tgm2, Thbs2, Thg1l, Thop1,
Thrap3, Thy1, Timm8b, Timp1, Timp3, Tll1, Tm4sf1, Tm9sf3, Tma7, Tmbim1, Tmed1, Tmed2, Tmeff1, Tmem11, Tmem123, Tmem126a, Tmem128, Tmem150a, Tmem165, Tmem183a, Tmem263, Tmem47, Tmem50a, Tmem70, Tmem86a,
Tmem97, Tmf1, Tmsb4x, Tmtc4, Tnc, Tnfsf11, Tnks2, Tomm20, Tomm5, Tomm7, Tomm70a, Top2a, Topbp1, Tox4, Tpbg, Tpm1, Tpm2, Tpm3, Tpm4, Tpr, Tpst1, Tpx2, Tra2b, Traf7, Trak2,
Tram1, Trim28, Trmt10a, Trpa1, Trpc6, Trpv2, Tsg101, Tspan2, Tspan7, Tsr1, Ttk, Ttc9, Ttyh2, Tuba1a, Tuba1b, Tuba1c, Tubb2a, Tubb3, Tubb4a, Tubb6, Tufm, Tug1, Twist1, Txn1, Txndc5,
Tyro3, Tyrobp, U2af1, U2af2, Uap1l1, Uba2, Uba3, Ubac1, Ube2c, Ube2g2, Ube2i, Ube2j1, Ube2j2, Ube2s, Ubxn1, Ubxn4, Uhrf1, Ulbp1, Upf3a, Uqcc2, Uqcr11, Uqcrb, Uqcrc1, Usp14, Usp15,
Usp16, Utp18, Utp3, Utp4, Vamp3, Vapa, Vash2, Vasp, Vcan, Vcl, Vdac2, Vegfc, Vim, Vps26a, Vps26c, Vps29, Vsir, Vti1b, WASHC2C, Washc5, Wdfy1, Wdhd1, Wdr1, Wdr36, Wdr43,
Wdr5, Wdr75, Wdr77, Wdr82, Wls, Wsb2, Wtap, Xbp1, Ybx1, Ybx3, Ykt6, Yme1l1, Ypel1, Ywhah, Ywhaq, Zcchc24, Zdhhc2, Zeb1, Zfp207

Set: GSE150669 0 V 3 ROXADUSTAT MOUSE
Study: GSE150669
